Compound: antazoline
Species: Homo sapiens
Database: DSigDB
Evidence: expression signature from Connectivity Map microarrays

Up in MCF7 cells (4):
ARHGDIB, LDHB, LYZ, SRGN

Up in PC3 cells (2):
TAF15, APP
